Gene list: BC-48-WT15_1uM
Species: Homo sapiens
Database: Harmonizome dataset NIBR DRUG-seq U2OS MoA Box Gene Expression Profiles
Description: Dose=1uM, Thymidine Phosphorylase Inhibitors targeting TYMP (Novartis, 5287953)
Link: https://pubchem.ncbi.nlm.nih.gov/compound/5287953
Set type: drug perturbation
Association: gene-drug perturbation associations by differential expression of gene following drug perturbation
Measurement: gene expression by RNA-seq

Increased expression (19):
- MT2A (metallothionein 2A)
- MT1E (metallothionein 1E)
- SELENOW (selenoprotein W)
- TMSB10 (thymosin beta 10)
- SERF2 (small EDRK-rich factor 2)
- RPS2 (ribosomal protein S2)
- SYNGR2 (synaptogyrin 2)
- SLC25A39 (solute carrier family 25 member 39)
- MT1X (metallothionein 1X)
- CSRP1 (cysteine and glycine rich protein 1)
- CIAO2B (cytosolic iron-sulfur assembly component 2B)
- RPS18 (ribosomal protein S18)
- RPL29 (ribosomal protein L29)
- ITM2C (integral membrane protein 2C)
- SH3BGRL3 (SH3 domain binding glutamate rich protein like 3)
- PPP1R35 (protein phosphatase 1 regulatory subunit 35)
- ATF4 (activating transcription factor 4)
- MT1H (metallothionein 1H)
- BEX2 (brain expressed X-linked 2)

Decreased expression (14):
CXCL14 TNNT2 GLS2 KRT75 PDXK MYL6 SCD SERPINH1 SMIM29 DDIT4 LAMTOR4 KEAP1 RBP1 ANXA2
